Organism: Mus musculus
Source: Enrichr library RNAseq Automatic GEO Signatures Mouse
Set type: genes differentially expressed between conditions of a GEO RNA-seq study

Up-regulated or higher (250):
Lilra6, Rbm6, Hk1, Mbnl1, Cdh1, Hsp90aa1, Slc45a3, Atp4b, H2-Aa, Ehd3, Got2, Ffar2, Ciita, Vamp5, Irgm1, Snrpd1, Aars1, Psmb9, Tap2, H2-Ab1, Herc6, Tap1, Slc17a4, Fam178b, Sdha,
Sae1, Gbp7, Ptpn14, Cers3, Nucleolin, Por, Dnmt1, Kif26b, Bub1, Aqp1, Gm5537, Mcm8, Gvin1, C4b, B130006D01Rik, Tgtp1, Lim2, Cdca8, Npnt, Ssrp1, Wwtr1, Cttn, Tuba8, Usp5, Pdzph1,
Psmd2, Tgfa, Phkg1, Scin, Bub1b, Nmnat2, F2r, Acss1, Zswim9, Fbxo40, Lars1, Gm12161, Tbl3, Rrp12, Gata1, Btk, G6B, Gvin-ps2, Dlst, Aqp9, Stom, Gvin2, Ss18, Gm6877, Recql,
Slc14a1, Nrcam, Impdh2-ps, Spire2, Slfn1, Mettl14, Eda2r, H2-T22, Sumo3, Mcm3, Lig4, Sardh, Serpina3g, Lgals9, Gm13414, Eif2s3y, Tmed9, Lif, Tkt, F830016B08Rik, Gnb4, Sva, Acod1, Ecsit, Rangap1,
Iigp1, Mfsd2b, Mcm5, Sapcd2, Smim5, Anp32e, Optn, Sapcd1, Il1rl1, Csf2rb, Nup62, Cd55, Atl1, Izumo1, Susd2, Fen1, Clec4d, Gm5641, Gm10233, Rsph1, Sun1, Gna14, Csrp3, Ube2l6, Taf6,
Hs3st3b1, Rad54l, Slc14a2, Aen, Rrm1, Gsdma, Psmb8, Heg1, Kdm5d, Ak2, Hspd1, Aurka, Pfkl, Lap3, U2af1, Slc39a7, Cdv3, Gm3055, Apol9a, Dpep1, Smarce1-ps1, Gm20656, Narf, Hspa9, Ass1,
Swi5, Pgam1-ps2, Stat1, Steap3, Hspa8, Adam2, 2610528J11Rik, Pfn2, Stat6, Hnrnph2, Ppil1, Atic, Klhdc4, Gvin4, Mta2, Gm12250, Samd14, Fbxl13, Jpt1, Timeless, Dnaaf19, Sf3b3, Trp53, Ddx21, Psat1,
Acadl, Rpl29, Ubash3a, Lss, Rem2, Slc27a3, Abcf1, Uty, Nop2, RP23-145I16.3, Lhfpl2, Banp, Lsm8, Ifi47, Mc1r, Gm7816, Gm28047, H2-Q6, Prmt1, Niban2, Golm1, Lpin2, Top2a, Mcm2, Dapk2,
Lmbrd2, Rnf170-ps, Igtp, Irf1, Tbc1d2b, Aarsd1, Adam1a, Zswim5, Icam4, Klhl23, Cbr3, Ddx3y, Gm9761, Fermt3, Tgtp2, Slc11a2, Stip1, Gbp2, Gm28661, Parm1, Scamp3, Pwp2, Gm4735, Fam237b, Trib2,
Mcm10, H2-Q7, Iigp1c, E2f8, Hnrnpa2b1, Arap3, Ehd1, Arfgap1, Gm10232, Csf2rb2, Pgd, Gm12185, Uhrf1, Fancb, Fignl1, Atp1b2, Cxcl17, Lyar, Snca, Psme2, H2-Eb1, Cd74, Irgm2, Serpina3f, Gart

Down-regulated or lower (250):
Ociad2, Id2, Ano7, Rgs2, Rhoc, Cd3g, Shroom4, Pglyrp2, Fbln5, Ckb, Adora2b, Ear6, Dhrs3, Spo11, Rab7b, Isl1, Nr4a1, Tmem71, Gm45234, Srsf2, Gimap3, Gpr171, Cfap69, Igfbp5, Mras,
Serpina12, Pcdhb7, Apbb2, AC149090.1, Kif19a, Gm10355, Slc13a2, Phf11, Pou6f1, Ccl4, Adipoq, Eva1a, Gm5530, Themis, Sult1a1, Fcna, Gm29216, Tfec, Hacd4, Itm2a, Ighv11-2, Arglu1, Hepacam2, Adh1, Gm5111,
Depp1, Epas1, Hlf, Iglc2, Col6a1, Hid1, Mst1r, Traf1, Bdh2, Runx2, Capsl, Hpgds, Serpinf1, Ebi3, Ear1, Cyp27a1, Il2rb, Zfp36, Chrdl1, Gabra4, Large1, Fzd9, Bgn, Galnt18, Zfp608, Slpi,
Rcan2, Atosa, Clk4, Nkx2-3, Cxcl12, Foxo3, Nrk, Ldhb, Trac, Olr1, S100a16, Catip, Gcnt2, Gsta4, Trgc4, Tmem154, Trav7n-6, Fabp4, Rgs1, Gprc5b, Jam3, Gm8210, Trbc1, Ttll7, Flt3,
Il15, Slc9b2, Ibsp, Slc6a15, Trim6, Gpx3, Gm3752, Gimap6, Acox1, Hnmt, Kdm6a, Zfp275, Nid1, Fbp1, Fos, Ighv7-1, Ctla2a, Slc25a27, Calcrl, Paqr5, Ptges, Mgst2, Stat4, Fkbp10, Tnip3,
Bhlha15, Selenop, Maged2, Arhgef17, Slc16a9, Aldh5a1, Dusp5, Cd300c, Tnfrsf26, Fstl1, Trpc6, Cdh15, Sik1, Cnrip1, Ighm, Mn1, Clec1a, Cd200r1, Epx, Rsad2, Ikzf3, Clec4e, Retreg1, Fbxo16, Lepr,
Cpne8, Ppp1r15a, Sdc2, Lpl, Cxcr3, Spin2c, Il1r1, Myl10, Per3, Lancl3, Ndn, Wnt5b, Csf3r, Gm973, Dynlrb2, Smarca1, Gm6916, Ccl3, Arg1, Cnot12, Lgmn, Sesn1, Fundc2b, Ctla2b, Fermt2,
Hmga2, Cyp2j9, Sprr2a1, Spry1, Azin2, Begain, Mier3, Lhcgr, Mecom, Gm11868, Eml5, Vcam1, Gramd1b, Trbc2, Adgrl4, Clk1, Ctsf, Gm10709, Cxcr6, Pdcd1, Uvssa, Ccr3, Trgc2, Gm13841, Srgap1,
Ankrd63, Sgsm1, Tlr5, Emcn, Mcoln3, Tcf7, Gm9755, Hmox1, Tekt5, Pcdhb4, Thsd1, Vav3, Plscr2, Rxrg, Hdgfl3, Fcrl1, Alpk3, Sorcs2, Gzma, Igkv14-126, Tmcc3, Igsf6, Plcb2, Fbxl3, Prelp,
9030619P08Rik, Tox, Lsp1, Zfand5, BC028528, Chad, Gm8108, Plk2, Cdk18, Vnn1, Nlrp10, Cx3cl1, Runx1t1, Zfp248, Zfp781b, Ear2, Rbp1, Lcn12, Gbp11, Igkv15-103, Gimap7, Schip1, Slc18a1, Cd209f

Gene set: Impact Tcf1 Lef1 Hscs GSE60587 1
Study: GSE60587
